Set: GSE183113 1 V 3 SORAFENIB HUMAN
Species: Homo sapiens
Database: Enrichr library RummaGEO DrugPerturbations 2025
Study: GSE183113
Set type: genes differentially expressed after treatment with a drug or compound
Resource: https://rummageo.com/

Down-regulated or lower (16):
AXIN2, B4GALNT4, DNAJC5B, FPR3, FSTL4, IQSEC2, MMP24, MYCL, NFAM1, OVOL2, PARP10, PRAC2, PTGS1, RPL36A-HNRNPH2, TCEAL4, ZIC1
